BRD-K36740062_GSK-1070916_A549_24_h_0.12_um
Homo sapiens, Harmonizome dataset LINCS L1000 CMAP Signatures of Differentially Expressed Genes for Small Molecules

Set type: small molecule perturbation
Association: gene-small molecule associations by differential expression of gene following small molecule perturbation
Measurement: gene expression by L1000 assay

Increased expression (13):
- FAS (Fas cell surface death receptor)
- 1060P11.3
- ZMAT3 (zinc finger matrin-type 3)
- FDXR (ferredoxin reductase)
- TRIM22 (tripartite motif containing 22)
- SESN1 (sestrin 1)
- KRT7 (keratin 7)
- TNFAIP2 (TNF alpha induced protein 2)
- AMIGO2 (adhesion molecule with Ig like domain 2)
- GADD45A (growth arrest and DNA damage inducible alpha)
- GSTA1 (glutathione S-transferase alpha 1)
- CDKN1A (cyclin dependent kinase inhibitor 1A)
- BAX (BCL2 associated X, apoptosis regulator)

Decreased expression (6):
EHF, FXYD3, HOPX, LEF1, PLTP, TYRP1
